Organism: Homo sapiens
Source: Harmonizome dataset LINCS L1000 CMAP Chemical Perturbation Consensus Signatures
Set type: small molecule perturbation
Association: gene-small molecule associations by differential expression of gene following small molecule perturbation
Measurement: gene expression by L1000 assay

Increased expression (4):
- TRAPPC6A (trafficking protein particle complex subunit 6A)
- PRKX (protein kinase cAMP-dependent X-linked catalytic subunit)
- SUV39H1 (SUV39H1 histone lysine methyltransferase)
- ZXDB (zinc finger X-linked duplicated B)

Decreased expression (1):
- NFKBIB (NFKB inhibitor beta)

Gene set: BRD-K65981456
